Organism: Homo sapiens
Source: CM4AI KOLF21J CRISPRi Gene Perturbation Atlas, Harmonizome

Up-regulated genes (202):
AADACL3 ABHD1 ABHD14A ACSM5 ADAM7 ADISSP AKR1D1 ALDH8A1 ANGPTL8 ANKRD62 ANOS1 APOA2 ARHGDIB AXDND1 BHLHA15 BLK BMPR2 C17orf114 C1orf146 C22orf31 C22orf42 C2orf78 C3orf80 C5orf52 CAMK2A
CARNS1 CATSPER3 CBLN2 CCL19 CCN6 CD68 CD69 CDHR5 CFAP276 CHRNB3 CHRNG CHST5 CIMAP1D CLDN5 CNGB1 COL19A1 COL23A1 COXFA4L3 CPA1 CPA4 CRADD CTXND2 CYP26B1 CYP4F12 DCUN1D4
DDX25 DDX47 DEPDC1 DGKE DGKI DYNLRB2 EEPD1 EGR3 ELMOD3 ELOVL3 EPHX4 EXOC3L1 FAM90A1 FAM9B FOLR3 FOXR1 FOXS1 FYB1 FZD1 GJC2 GNL1 GNRH2 GOLGA4 GPR37L1 GRAPL
GSC GTSF1 GUCA1C GUCY2D GZMM HES7 HESX1 HHIPL2 HLA-DRB5 HMX3 HSPA6 IBSP IFNE IL23R IL32 IL6 ITGA11 ITGA8 ITGAD ITGAX ITSN2 KCNIP4 KCNJ15 KCNMB1 KIF2B
LANCL1 LENEP LOC124900192 LOC124909439 LY6L MAGEC3 MAP1A MAS1 MEIS3 MGP MLST8 MRPS9 MS4A6E MSANTD1 MYEOV MYH6 MYZAP NACA2 NBPF20 NDUFAF2 NKPD1 NLRP4 NPFFR1 NRSN2 NUTM2D
NXPE2 OCSTAMP OR2T12 OR52P1 OTUD6A PADI4 PCDHAC1 PCDHB10 PDE6A PLA2G4E PMS2 PNLDC1 PNMA8C PNPT1 POLD4 POLR2D PRB1 PRDM16 PRR29 PSG7 PTGER2 RAX RAX2 RBM24 RIMS4
ROPN1B RSPH10B2 RSPH4A RSPO3 SARS1 SBSN SCG2 SCGN SCN2B SDR9C7 SDSL SERPINA10 SLC30A2 SLC6A3 SMIM40 SMOC1 SOX18 SPATA25 SPDYC SPECC1 SPMIP1 SPMIP11 STOML3 STX18 TAS2R46
TBXA2R TCF23 TCIM TESPA1 THEM5 TMEM100 TMEM156 TMEM179 TMEM191B TMEM215 TMEM61 TNC TRABD2B TRARG1 TRIM6 TRIM77 TSPAN8 TTC16 TTF1 UCHL5 VNN2 VSIR XCR1 XIRP2 ZC2HC1B
ZNF324B ZNF551

Silenced gene: ANGEL2
